Set: LJP006 SKBR3 24H-geldanamycin-0.12
Species: Homo sapiens
Database: Enrichr library LINCS L1000 Chem Pert
Set type: genes differentially expressed after treatment with a drug or compound
Resource: https://clue.io/

Up-regulated or higher (76):
ABAT ACKR3 ADCY9 AHSA1 ALDH8A1 ALDOB ANKS1A AQP1 ARG1 AUTS2 BAG3 C1orf54 C5 CCDC28A CCNG1 CEACAM6 CFB CGA CLEC11A COBL CRYZ DENND1B DNAJB1 ECHDC2 EGF
ERBB4 FGFR2 FLT3 FOXD1 FXR1 GATM GOLGB1 GUSBP11 HAL HMGCS2 HSP90AB1 HSP90B1 HSPA1A HSPA2 HSPA6 HSPA8 HSPD1 HSPH1 ITM2C ITPRID2 JMJD6 KAT6B KNG1 KRT18 LANCL1
LMBRD1 MBNL2 N4BP2L2 NAXD NUCB2 OGDHL PLAGL1 PLCB4 PNMA8A PRAME PTGER4 PVALB RAD50 RAMP1 RBKS RHOBTB3 RNASE6 SFRP1 SLC38A4 ST13 TMT1A TOB1 TOM1L1 TOMM34 TPBG
XBP1

Down-regulated or lower (78):
ABCB6, ADGRG1, AKR1B10, AKR1C1, AKR1C2, AKR1C3, ALDH1A1, ANXA5, ATF3, BGN, BHLHE41, CCL2, CCN1, CCN2, CD36, CDC25A, CDC45, CEP15, CHI3L1, CHST2, COMP, CSTA, CYP1B1, DNM1L, DTL,
EIF4EBP1, EMP1, FABP5, FCN1, FOXG1, FRZB, GALE, GNAS, IER3, IFRD2, INHBA, JAG1, JUNB, KLF2, KLF4, KLF6, KRT5, KRT7, LRIG1, LTF, MAMLD1, MARCKSL1, MMD, MYH11, NFKBIA,
NQO1, NUP98, OSBPL10, PAFAH1B3, PARP2, PEA15, PGD, PNP, POLE2, PRKCD, PTGDS, PYCR1, RPS4Y1, S100A11, S100A9, SCARB1, SCD, SERPINE1, SFN, SFRP4, SLC25A13, SLC7A11, TAGLN, TMSB15A, TRIB3,
TUBB4B, YBX3, ZFP36L2
